# Eyes Subfunctionalization Crx Evolution GSE129456 1

Organism: Mus musculus
Source: Enrichr library RNAseq Automatic GEO Signatures Mouse
Set type: genes differentially expressed between conditions of a GEO RNA-seq study

Up-regulated or higher (250):
1700012B09Rik, 2310030G06Rik, 9930111J21Rik1, 9930111J21Rik2, Abca13, Abcb1a, Abcb4, Abl2, Adcyap1, ADSS, Agfg1, Agtr2, Ahi1, Akirin1, Alcam, Alg2, Ano1, Anxa8, Ap1s2, Apob, Arap2, Arf6, Arhgap6, Arhgef3, Arhgef5,
Arl4c, Ascc3, Aspa, Atp2b1, Atp6v0d2, B4galnt3, Bbs12, BC100451, Bdnf, Bend4, Ca5b, Cacnb2, Camk1d, Capg, Cast, Ccdc88a, Ccr1, Cd28, Cd44, Cd80, Cdhr1, Cdr2, Celf4, Cetn4, Cgnl1,
Chmp4c, Chst1, Clcn5, Clic5, Coxfa4l3, Cpeb2, Crct1, Crnn, Cst6, Ctnnal1, Ctsh, Cutal, Cyp2j6, Cyp3a13, Cytip, D030056L22Rik, D630045J12Rik, Dach1, Diaph2, Dmp1, Dock5, Dpyd, Dynap, Elavl2, Endod1,
Enpp1, Epb41l1, Epha6, Eps15, Etv1, Etv5, Fam110c, Fam3c, Fam78b, Fat3, Fgf2, Fnbp1l, Fndc3c1, Frzb, Galnt3, Gchfr, Gclc, Gcnt1, Gcnt4, Ggct, Gm14137, GM38400, Gm4804, Gm5124, Gnb4,
Gpd2, Gprc5a, Grm4, Gsdme, Gsta3, H60b, Hao1, Hmgcll1, Hspa4l, Ica1, Ighm, Inmt, Inpp4b, Itga2, Itga3, Itga6, Itgav, Kctd4, Klhl1, Krt13, Lancl3, Las1l, Lbhd2, Lgr6, Lpcat2,
Lratd1, Lrfn5, Ly6g, Macir, Man2a1, Map3k9, Mapk6, Mef2a, Mfap3l, Mfsd6, Mgat5, Mlph, Mmp13, Mmp3, Msi2, Mtap, Myo5a, Naa25, Ndrg2, Neto2, Ngef, Ngf, Nipal1, Npy4r, Nqo1,
Nqo2, Nrcam, Nrn1, Nt5e, Nuak2, Ociad2, Ormdl2, Osbpl3, P2ry10b, Pals2, Pcdh19, Pcdh20, Pcolce2, Perp, Pitpna, Pkp1, Pla2g4a, Plek2, Plxna2, Polr3g, Prdx1, Prkaa1, Prkca, Prkg2, Prkx,
Prps2, Psme2b, Ptgs2, Ptp4a2, Ptpn22, Ptpn3, Ptprt, Qpct, Rab27b, Ralyl, Raph1, Ret, Retreg1, Rgs17, Ripk2, Rnf11, Rnf213, Rtl5, S100a6, Samd12, Sat1, Sema3a, Serpinb2, Serpinb5, Serpinb6a,
Sgms2, Sh2d1b1, Shc4, Gda, Slc25a24, Slc29a1, Slc30a4, Slc4a10, Slc9a2, Slitrk6, Slk, Smim3, Socs6, Stom, Sult1e1, Syk, Synm, Syt7, Tacr1, Taf4b, Tafa5, Tcf24, Thnsl1, Thsd7a, Tiam2,
Tktl1, Tm4sf1, Tm4sf4, Tmem179, Tmem40, Tnfrsf10b, Tns4, Tpd52, Trbc2, Trib2, Trpm6, Tspan7, Ttc39b, Ttc9, Ttll7, Tuba4a, Ugt1a6a, Ugt1a6b, Unc13c, Unc5d, Vmn2r79, Vwc2, Wdr72, Znrf2, Zwint

Down-regulated or lower (250):
Abat, Ablim1, AC152063.15, Acta2, Actg2, Ada, Adamts12, Adamts14, Adamts15, Adamts2, Adamts20, Adamtsl1, Adap1, Adcy1, Adgrd1, Adh1, Afap1, Afap1l2, Aff3, Akna, Alpl, Aoc3, Apba1, Apod, Apoe,
Arhgap33, Arid5b, Artn, Arxes1, Aspn, Atp2b4, Rad54l, Aurkb, C1qtnf2, C1qtnf3, C1ra, C4b, Cacna1g, Cadm3, Cdh8, Cdkl1, Cdkn1b, Cdo1, Cenpm, Chaf1b, Chtf18, Clca3a1, Clk2, Clmn, Clspn,
Cnn1, Cntn2, Cntrob, Col27a1, Col3a1, Cpxm1, Csrp1, Cxcl12, Cxcl14, Dact1, Ddah2, Dennd2b, Dennd4a, Dnmt3a, Dscc1, Ebf1, Ecm2, Edar, Efs, Egfl6, Eln, Epha3, Ephb2, Ephb3, F3,
Fam43a, Fbln5, Fbn2, Fbxo10, Fcer1g, Fermt3, Fndc1, Fndc4, Foxn3, Fras1, Frmd5, Frmpd3, Fuz, Gabra3, Galnt16, Galnt17, Gas1, Gas6, Gdpd2, Ggt7, Gpr88, Grid2, Gstt1, Haus5, Heg1,
Hopx, Htra3, Id4, Idh2, Ifitm1, Igf1, Igfbp2, Il1rl2, Il31ra, Insc, Irag1, Islr, Itga8, Itsn1, Kcne4, Kera, Kif26b, Klf15, Kntc1, Lama4, Ldb2, Lgr5, Lig1, Limch1, Lims2,
Lmcd1, Lmo7, Lmod1, Loxl2, Lpl, Lrrc17, Lrrtm1, Lsp1, Lurap1l, Macroh2a2, Map4k3, Matn3, Mcm2, Mcm3, Mcm5, Mdk, Megf6, Melk, Mfap4, Mgll, Mmp14, Mmp17, Mpped2, Mxd3, Mybl2,
Myh11, Myl9, Mylk, Myom1, Nacad, Nectin2, Nedd9, Neil3, Nek6, Nkd1, Npy6r, Nrbp2, Ntrk3, Nuak1, Nynrin, Olfml1, P2ry6, Pakap, Palld, Pbk, Pcdh18, Pcdhga5, Pclaf, Pde3b, Pdgfrb,
Pdgfrl, Pdia5, Pkdcc, Plcb4, Plekhf1, Plxnc1, Podn, Postn, Ppm1e, Prdm6, Prickle1, Prss23, Ptn, Pmp22, Rab3c, Rad51ap1, Rarres2, Rerg, Rgs4, Rhoj, Ror1, Satb1, Scml2, Scube2, Serpinf1,
Serping1, Sfrp1, Sfrp4, Sgce, Sh3bgr, Shfl, Slc1a5, Slc35d3, Slc7a5, Slc9a9, Smarca2, Smoc1, Sncaip, Sorbs1, Spats2l, Spc24, Spry1, Srpx, Srrm3, St6galnac2, Stk40, Svil, Tagln, Tenm3, Thbs2,
Timeless, Tk1, Tmem150a, Tmem178, Tmem86a, Tnfrsf25, Tnmd, Tsc22d2, Tshz2, Ubtf, Uhrf1, Unk, Vcl, Vegfd, Vstm4, Wnt4, Wscd2, Wtip, Xntrpc, Zfp36l1, Zfp503, Zfp521, Zfta, Zfyve28, Zic1

Study: GSE129456
